# Insoluble Proteins Decreased In Cortex Of 8 Wk R6/2 Mice Vs WT PMID29166617

Organism: Homo sapiens
Source: Enrichr library HDSigDB Human 2021
Set type: gene signatures collected for Huntington's disease research
Resource: https://www.hdinhd.org/

Genes (40):
ABHD16A, ABHD16B, AGAP2, ARHGAP32, CAMK2A, DDX1, DGKZ, DLGAP2, DLGAP3, GABBR2, GRIN2A, H2AZ1, H2AZ2, JCAD, KCTD16, LCMT2, LRRC59, MAPK10, MAPK8, MAST3, MBP, NDRG2, PHACTR1, PITPNM2, PLEC,
PLP1, PSD3, RAP1GAP, RIN1, SEPTIN1, SEPTIN5, SHANK2, SLC25A4, SORBS2, SYNPO, SYT2, SYT7, TRAPPC8, TRIO, ZMYND11

Study: PMID:29166617
